Gene list: Fumaric acid_AsPC-1
Species: Homo sapiens
Database: Harmonizome dataset Tahoe Therapeutics Tahoe 100M Perturbation Atlas
Description: Fumaric acid perturbation in AsPC-1 cell line (Tahoe Therapeutics)
Set type: drug perturbation
Association: gene-drug perturbation associations by differential expression of gene following drug perturbation
Measurement: gene expression by RNA-seq

Increased expression (100):
NDRG1, FLNB, PLEC, MYH9, GRB10, LOC112694756, ERRFI1, SLC2A1, BHLHE40, ARPC1B, SDC4, HSPA8, IGFBP3, EZR, MPRIP, CD59, TMSB10, TNIP1, FAM107B, KRT8, ESYT2, SMAD3, TSC22D2, EEF2, SEMA4B,
ITGA6, UBA6, MAP4K4, FOSL1, NCOR2, HRNR, ABTB2, ITPR3, MXD1, ITGB4, HNRNPA1, GUK1, NONO, EEF1A1, NPTN, RPL3, NUMA1, APLP2, SRRM2, PPP2R2A, SLC5A3, CORO1C, NIBAN2, SPAG9, SPTBN1,
TGM2, ADAM17, ANXA11, OPTN, OGA, PTPRF, ERO1A, FAM13A, B4GALT5, FXR1, DDIT4, TMSB4X, TNFRSF6B, HSP90AB1, YWHAG, HPCAL1, ARRDC3, PLAUR, USP3, PGK1, ATP13A3, EPHA2, AFDN, SMG1, LMTK2,
FAM3C, CAPRIN2, RASA3, PPP1R15A, TRIO, ARGLU1, AHDC1, ADM, RAD21, CARHSP1, SDC1, CD9, SERTAD2, TPM3, TPD52L2, APP, SEMA3B, ACTN4, EEF1G, RPL23, BCL9L, NAMPT, MIDEAS, PTPRJ, CCNY

Decreased expression (100):
- SMURF1 (SMAD specific E3 ubiquitin protein ligase 1)
- EGFR (epidermal growth factor receptor)
- SLC35F3 (solute carrier family 35 member F3)
- CD55 (CD55 molecule (Cromer blood group))
- GREB1L (GREB1 like retinoic acid receptor coactivator)
- LMO7 (LIM domain 7)
- ZSWIM6 (zinc finger SWIM-type containing 6)
- NPSR1 (neuropeptide S receptor 1)
- HERC4 (HECT and RLD domain containing E3 ubiquitin protein ligase 4)
- ITGA2 (integrin subunit alpha 2)
- TPT1 (tumor protein, translationally-controlled 1)
- HSPA5 (heat shock protein family A (Hsp70) member 5)
- PDE4D (phosphodiesterase 4D)
- RABGEF1 (RAB guanine nucleotide exchange factor 1)
- RASAL2 (RAS protein activator like 2)
- GAPDH (glyceraldehyde-3-phosphate dehydrogenase)
- PDLIM5 (PDZ and LIM domain 5)
- DHRS9 (dehydrogenase/reductase 9)
- INPP4B (inositol polyphosphate-4-phosphatase type II B)
- ARPC1A (actin related protein 2/3 complex subunit 1A)
- MUC17 (mucin 17, cell surface associated)
- EHBP1 (EH domain binding protein 1)
- RABGAP1L (RAB GTPase activating protein 1 like)
- CDK13 (cyclin dependent kinase 13)
- HMGA1 (high mobility group AT-hook 1)
- GFPT1 (glutamine--fructose-6-phosphate transaminase 1)
- CD2AP (CD2 associated protein)
- DDX60L (DExD/H-box 60 like)
- HMGA2 (high mobility group AT-hook 2)
- TXNRD1 (thioredoxin reductase 1)
- ZBTB20 (zinc finger and BTB domain containing 20)
- DIAPH2 (diaphanous related formin 2)
- PITPNC1 (phosphatidylinositol transfer protein cytoplasmic 1)
- ITGB1 (integrin subunit beta 1)
- FBXO11 (F-box protein 11)
- TAX1BP1 (Tax1 binding protein 1)
- VIM (vimentin)
- RALGPS2 (Ral GEF with PH domain and SH3 binding motif 2)
- F3 (coagulation factor III, tissue factor)
- GCC2 (GRIP and coiled-coil domain containing 2)
- TAOK3 (TAO kinase 3)
- ASH1L (ASH1 like histone lysine methyltransferase)
- TM4SF1 (transmembrane 4 L six family member 1)
- FUT8 (fucosyltransferase 8)
- EFNA5 (ephrin A5)
- STAU1 (staufen double-stranded RNA binding protein 1)
- MAML2 (mastermind like transcriptional coactivator 2)
- SEC31A (SEC31 homolog A, COPII component)
- JMJD1C (jumonji domain containing 1C)
- LAMA4 (laminin subunit alpha 4)
- GULP1 (GULP PTB domain containing engulfment adaptor 1)
- LPGAT1 (lysophosphatidylglycerol acyltransferase 1)
- SP100 (SP100 nuclear body protein)
- AP3B1 (adaptor related protein complex 3 subunit beta 1)
- ZCCHC7 (zinc finger CCHC-type containing 7)
- ANTXR2 (ANTXR cell adhesion molecule 2)
- VMP1 (vacuole membrane protein 1)
- ANXA2 (annexin A2)
- SVIL (supervillin)
- ARL6IP1 (ARL6 interacting reticulophagy regulator 1)
- INTS6 (integrator complex subunit 6)
- HDAC9 (histone deacetylase 9)
- GOLGB1 (golgin B1)
- CLMP (CXADR like cell adhesion molecule)
- VCAN (versican)
- COG5 (component of oligomeric golgi complex 5)
- AKAP9 (A-kinase anchoring protein 9)
- PRSS3 (serine protease 3)
- ROCK2 (Rho associated coiled-coil containing protein kinase 2)
- GBE1 (1,4-alpha-glucan branching enzyme 1)
- SLC38A2 (solute carrier family 38 member 2)
- PRELID2 (PRELI domain containing 2)
- CALM2 (calmodulin 2)
- CANX (calnexin)
- USP34 (ubiquitin specific peptidase 34)
- EXT1 (exostosin glycosyltransferase 1)
- ANKIB1 (ankyrin repeat and IBR domain containing 1)
- VPS13B (vacuolar protein sorting 13 homolog B)
- MKLN1 (muskelin 1)
- MCU (mitochondrial calcium uniporter)
- NBEAL1 (neurobeachin like 1)
- ANKHD1 (ankyrin repeat and KH domain containing 1)
- THSD4 (thrombospondin type 1 domain containing 4)
- RAB10 (RAB10, member RAS oncogene family)
- TTC3 (tetratricopeptide repeat domain 3)
- MBD5 (methyl-CpG binding domain protein 5)
- GARS1 (glycyl-tRNA synthetase 1)
- COPB1 (coat protein complex I subunit beta 1)
- LPP (LIM domain containing preferred translocation partner in lipoma)
- MYOF (myoferlin)
- OXR1 (oxidation resistance 1)
- MON2 (MON2 regulator of endosome-to-Golgi trafficking)
- USP15 (ubiquitin specific peptidase 15)
- PTPRK (protein tyrosine phosphatase receptor type K)
- NABP1 (nucleic acid binding protein 1)
- TMEM263 (transmembrane protein 263)
- TRRAP (transformation/transcription domain associated protein)
- OGDH (oxoglutarate dehydrogenase)
- ARIH1 (ariadne RBR E3 ubiquitin protein ligase 1)
- PMM2 (phosphomannomutase 2)
